Organism: Homo sapiens
Source: Harmonizome dataset CMAP Signatures of Differentially Expressed Genes for Small Molecules
Set type: small molecule perturbation
Association: gene-small molecule associations by differential expression of gene following small molecule perturbation
Measurement: gene expression by microarray

Increased expression (98):
- TINF2 (TERF1 interacting nuclear factor 2)
- VAC14 (VAC14 component of PIKFYVE complex)
- FURIN (furin, paired basic amino acid cleaving enzyme)
- STN1 (STN1 subunit of CST complex)
- STEEP1 (STING1 ER exit protein 1)
- TRD (T cell receptor delta locus)
- GTF3C1 (general transcription factor IIIC subunit 1)
- OVGP1 (oviductal glycoprotein 1)
- WASF3 (WASP family member 3)
- ADARB1 (adenosine deaminase RNA specific B1)
- QTRT1 (queuine tRNA-ribosyltransferase catalytic subunit 1)
- ZNF224 (zinc finger protein 224)
- AAK1 (AP2 associated kinase 1)
- EHBP1 (EH domain binding protein 1)
- NUDT4 (nudix hydrolase 4)
- JAG1 (jagged canonical Notch ligand 1)
- SNTB1 (syntrophin beta 1)
- RABEP1 (rabaptin, RAB GTPase binding effector protein 1)
- MDC1 (mediator of DNA damage checkpoint 1)
- ARHGAP4 (Rho GTPase activating protein 4)
- MICALL1 (MICAL like 1)
- DNAJC3 (DnaJ heat shock protein family (Hsp40) member C3)
- TOPORS (TOP1 binding arginine/serine rich protein, E3 ubiquitin ligase)
- NUFIP1 (nuclear FMR1 interacting protein 1)
- PCNX1 (pecanex 1)
- KIFC1 (kinesin family member C1)
- BAX (BCL2 associated X, apoptosis regulator)
- GGCX (gamma-glutamyl carboxylase)
- H4C11 (H4 clustered histone 11)
- MVK (mevalonate kinase)
- WHR1 (winged helix repair factor 1)
- ALOX5 (arachidonate 5-lipoxygenase)
- POLR2A (RNA polymerase II subunit A)
- AP1S1 (adaptor related protein complex 1 subunit sigma 1)
- TTC3 (tetratricopeptide repeat domain 3)
- DECR1 (2,4-dienoyl-CoA reductase 1)
- PCSK7 (proprotein convertase subtilisin/kexin type 7)
- IL1R2 (interleukin 1 receptor type 2)
- TRABD (TraB domain containing)
- RPS21 (ribosomal protein S21)
- TPRA1 (transmembrane protein adipocyte associated 1)
- SBNO2 (strawberry notch homolog 2)
- GFOD2 (Gfo/Idh/MocA-like oxidoreductase domain containing 2)
- VPS37B (VPS37B subunit of ESCRT-I)
- FN1 (fibronectin 1)
- CEACAM3 (CEA cell adhesion molecule 3)
- DHRS12 (dehydrogenase/reductase 12)
- TRMO (tRNA methyltransferase O)
- RABIF (RAB interacting factor)
- SSX2IP (SSX family member 2 interacting protein)
- SETD2 (SET domain containing 2, histone lysine methyltransferase)
- LILRB2 (leukocyte immunoglobulin like receptor B2)
- F3 (coagulation factor III, tissue factor)
- SLC4A7 (solute carrier family 4 member 7)
- FTO (FTO alpha-ketoglutarate dependent dioxygenase)
- DYRK2 (dual specificity tyrosine phosphorylation regulated kinase 2)
- N4BP1 (NEDD4 binding protein 1)
- RABEPK (Rab9 effector protein with kelch motifs)
- CEP135 (centrosomal protein 135)
- CFAP410 (cilia and flagella associated protein 410)
- COG5 (component of oligomeric golgi complex 5)
- AP5Z1 (adaptor related protein complex 5 subunit zeta 1)
- GIMAP6 (GTPase, IMAP family member 6)
- PRKD2 (protein kinase D2)
- CACYBP (calcyclin binding protein)
- JUN (Jun proto-oncogene, AP-1 transcription factor subunit)
- TNFRSF21 (TNF receptor superfamily member 21)
- AGRP (agouti related neuropeptide)
- LSM5 (LSM5 homolog, U6 small nuclear RNA and mRNA degradation associated)
- ACTC1 (actin alpha cardiac muscle 1)
- SCAMP5 (secretory carrier membrane protein 5)
- PIP4K2C (phosphatidylinositol-5-phosphate 4-kinase type 2 gamma)
- SH3BP2 (SH3 domain binding protein 2)
- DIDO1 (death inducer-obliterator 1)
- DNAJC10 (DnaJ heat shock protein family (Hsp40) member C10)
- HUS1 (HUS1 checkpoint clamp component)
- PARP16 (poly(ADP-ribose) polymerase family member 16)
- TNS1 (tensin 1)
- ACP3 (acid phosphatase 3)
- RETREG1 (reticulophagy regulator 1)
- PDGFA (platelet derived growth factor subunit A)
- STK16 (serine/threonine kinase 16)
- DBN1 (drebrin 1)
- FOXJ3 (forkhead box J3)
- HBEGF (heparin binding EGF like growth factor)
- NUDT2 (nudix hydrolase 2)
- CCPG1 (cell cycle progression 1)
- ATG13 (autophagy related 13)
- AAAS (aladin WD repeat nucleoporin)
- DNAJC12 (DnaJ heat shock protein family (Hsp40) member C12)
- AP3D1 (adaptor related protein complex 3 subunit delta 1)
- DBP (D-box binding PAR bZIP transcription factor)
- ZNF451 (zinc finger protein 451)
- SCAPER (S-phase cyclin A associated protein in the ER)
- ACAP1 (ArfGAP with coiled-coil, ankyrin repeat and PH domains 1)
- BICRA (BRD4 interacting chromatin remodeling complex associated protein)
- HIRA (histone cell cycle regulator)
- SLC8B1 (solute carrier family 8 member B1)

Decreased expression (100):
ABT1, ACP2, ACTR8, ADAM23, APH1B, ATP8B1, ATXN2, BBC3, BCCIP, BCL7C, BTNL3, CAPN1, CASZ1, CCNP, CD248, CD302, CEND1, CHST11, CHST5, COQ6, CRY1, CRYBB2P1, CTDNEP1, CTSD, DDIT3,
DDX31, DENND1A, DIP2A, DNAAF2, DOK3, DUSP5, EFHD2, EFL1, ERBIN, EXOSC9, EXTL2, FAM193B, FAM222B, FBXO46, FGF4, GDI1, GNG10, GPR27, GRWD1, GTF3C5, IFIT2, IGLL3P, IRF2BP1, KCTD20, KPTN,
MAGOHB, MAPKBP1, MED17, MPP3, MUL1, MYBL2, P2RY6, PAFAH1B3, PAK1IP1, PMM1, POLI, RAB11FIP5, RIN1, RNF146, RPL23AP32, RPS17P5, RWDD3, SDC4, SEMA4D, SHPK, SLC10A1, SLC25A24, SLC26A6, SLC27A3, SLC5A6,
SLC7A7, SMYD5, SPRING1, SPRY1, ST3GAL5, TBCCD1, TMA16, TMEM183A, TMEM53, TOP2B, TRIP12, UBFD1, UBIAD1, UGGT1, UNC93B1, URGCP, USP11, VCPKMT, WDR46, WRAP73, YIPF5, ZC3H12A, ZKSCAN4, ZNF223, ZNF91

Gene set: minaprine-1968
